BCL10
Homo sapiens, Harmonizome dataset CM4AI KOLF21J CRISPRi Gene Perturbation Atlas

B-cell CLL/lymphoma 10. This gene was identified by its translocation in a case of mucosa-associated lymphoid tissue (MALT) lymphoma. The protein encoded by this gene contains a caspase recruitment domain (CARD), and has been shown to induce apoptosis and to activate NF-kappaB. This protein is reported to interact with other CARD domain containing proteins including CARD9, 10, 11 and 14, which are thought to function as upstream regulators in NF-kappaB signaling. This protein is found to form a complex with MALT1, a protein encoded by another gene known to be translocated in MALT lymphoma. MALT1 and this protein are thought to synergize in the activation of NF-kappaB, and the deregulation of either of them may contribute to the same pathogenetic process that leads to the malignancy. [provided by RefSeq, Jul 2008] (NCBI Entrez Gene Database, 8915)

Set type: gene perturbation
Association: gene-gene perturbation associations by differential expression of gene A following perturbation of gene B
Measurement: gene expression by RNA-seq

Increased expression (208):
NRN1, OR51A7, CX3CL1, PRMT3, NXPH3, ZEB2, TM4SF1, PCDHGB3, PEAR1, AFM, ASPDH, IGFL4, LIPH, WEE2, PIGZ, TMPRSS11D, IL4I1, ZNF285, ABCC3, AGTR1, PDE6A, COLEC10, NME8, LMO2, KCNJ5,
PTGER1, C1orf146, KHDC3L, PSCA, CPB2, DLX4, CCDC38, GNG12, S100A2, C11orf87, REN, DIRAS2, CSMD3, EPHX4, C6orf58, HSD3B1, HSD3B7, GFAP, SIGLEC1, FNDC7, NEU4, ABI3BP, SPMIP11, GOLGA6L7, GBP6,
CADM2, GOLGA6L10, RHCG, FRG2C, TAF9B, MUSTN1, LRTM3, SQOR, VSIR, GPRASP3, SPMIP10, SPMIP9, PNMA6F, LRRC8C-DT, RPS21-DT, H2BC4, C20orf204, ACP7, EZHIP, ABCC12, ASB4, ARMCX5-GPRASP2, C1orf162, CXCL16, LDHAL6B,
ERVFRD-1, IRF8, CFAP99, SLC35D3, ACTL8, CPNE5, CDK3, TLR2, TLR7, HTR3E, ZNF680, TAS1R1, DDTL, SAMD14, PGLYRP1, MS4A13, GJD3, MYH11, HHEX, LPAR5, MRLN, TCEA3, CT55, CRYBB3, DCLK3,
TDRD10, C10orf71, SPATA4, MAMLD1, LRRC43, NPPA, ECM1, KMO, OR13A1, PKLR, CPO, ZP2, C17orf107, TIGIT, ALAS2, APBB3, IL1A, FBXL22, GPR150, SERPINB2, OPTC, DDI1, HLA-DMB, MGP, TM4SF19,
NPY2R, SYT5, LDLRAD2, CCNI2, ZNF843, MSR1, HLA-DQA2, MAML2, CTSF, DAPL1, OR4D1, PSG9, MOS, TRHR, RGPD5, PRSS21, HRG, FRMPD2, TPH1, MEIG1, TGM3, EYA4, PGM5, GPRC5A, ASCL2,
AHSG, RDH16, AZU1, BTBD19, AGBL4, PCDHGA12, SPINK14, MYO16, LST1, OVCH2, CHRNB2, CYP2J2, WFDC10A, KIAA1755, EMCN, LRRC31, BIN2, STAP1, ITIH2, MROH2A, DDX11, DCUN1D1, LECT2, NACAD, SEC31B,
MMP21, TAPBPL, NAT14, MAP3K4-AS1, BMP8B, PEMT, PDZD8, SLC16A13, MPIG6B, REP15, RRM2, C8orf34, AIF1, RBM11, ANO4, AMIGO2, GSTO2, PYGO2, ZNG1E, CINP, MAP1LC3B2, DNAH14, ORMDL1, PLOD1, TXLNG,
FARS2, NPR1, CA11, PPP4R3B, KCNT2, USP31, POP7, SNX24

Decreased expression (104):
- TTLL9 (tubulin tyrosine ligase like 9)
- FSTL3 (follistatin like 3)
- TNRC18 (trinucleotide repeat containing 18)
- PEX11A (peroxisomal biogenesis factor 11 alpha)
- ARMCX6 (armadillo repeat containing X-linked 6)
- CARD14 (caspase recruitment domain family member 14)
- ENPP6 (ectonucleotide pyrophosphatase/phosphodiesterase 6)
- CATSPERQ (catsper channel auxiliary subunit theta)
- EVPL (envoplakin)
- TAS2R30 (taste 2 receptor member 30)
- PRB3 (proline rich protein BstNI subfamily 3)
- SH2D7 (SH2 domain containing 7)
- SYTL5 (synaptotagmin like 5)
- SYNDIG1L (synapse differentiation inducing 1 like)
- GLIS1 (GLIS family zinc finger 1)
- HMX2 (H6 family homeobox 2)
- GRPR (gastrin releasing peptide receptor)
- ZNF230 (zinc finger protein 230)
- SLC23A1 (solute carrier family 23 member 1)
- GPR20 (G protein-coupled receptor 20)
- CD38 (CD38 molecule)
- GABRA2 (gamma-aminobutyric acid type A receptor subunit alpha2)
- KCNJ8 (potassium inwardly rectifying channel subfamily J member 8)
- TCEANC (transcription elongation factor A N-terminal and central domain containing)
- GNA12 (G protein subunit alpha 12)
- CMKLR1 (chemerin chemokine-like receptor 1)
- RNF128 (ring finger protein 128)
- NBPF10 (NBPF member 10)
- GLB1L2 (galactosidase beta 1 like 2)
- POM121L2 (POM121 transmembrane nucleoporin like 2)
- SMIM17 (small integral membrane protein 17)
- RNF208 (ring finger protein 208)
- SPMIP6 (sperm microtubule inner protein 6)
- ADCY10 (adenylate cyclase 10)
- CCDC177 (coiled-coil domain containing 177)
- LAMTOR1 (late endosomal/lysosomal adaptor, MAPK and MTOR activator 1)
- SCIMP (SLP adaptor and CSK interacting membrane protein)
- CALHM2 (calcium homeostasis modulator family member 2)
- PGF (placental growth factor)
- NAA30 (N-alpha-acetyltransferase 30, NatC catalytic subunit)
- DXO (decapping exoribonuclease)
- TIGD6 (tigger transposable element derived 6)
- KLF4 (KLF transcription factor 4)
- CAMK2A (calcium/calmodulin dependent protein kinase II alpha)
- ALPK3 (alpha kinase 3)
- TLE2 (TLE family member 2, transcriptional corepressor)
- RHBDL1 (rhomboid like 1)
- USP27X (ubiquitin specific peptidase 27 X-linked)
- USF1 (upstream transcription factor 1)
- DUSP22 (dual specificity phosphatase 22)
- ADH4 (alcohol dehydrogenase 4 (class II), pi polypeptide)
- GSTM4 (glutathione S-transferase mu 4)
- ZNF160 (zinc finger protein 160)
- ING4 (inhibitor of growth family member 4)
- NSRP1 (nuclear speckle splicing regulatory protein 1)
- MACROH2A1 (macroH2A.1 histone)
- C7orf25 (chromosome 7 open reading frame 25)
- SERTAD4 (SERTA domain containing 4)
- PLAAT5 (phospholipase A and acyltransferase 5)
- MAFB (MAF bZIP transcription factor B)
- ARHGAP33 (Rho GTPase activating protein 33)
- PACSIN1 (protein kinase C and casein kinase substrate in neurons 1)
- EXOC8 (exocyst complex component 8)
- FUCA1 (alpha-L-fucosidase 1)
- NXPE3 (neurexophilin and PC-esterase domain family member 3)
- GLMN (glomulin)
- PFKP (phosphofructokinase, platelet)
- CDCA7L (cell division cycle associated 7 like)
- SMYD2 (SET and MYND domain containing 2)
- WRAP53 (WD repeat containing antisense to TP53)
- DVL1 (dishevelled segment polarity protein 1)
- MAP3K15 (mitogen-activated protein kinase kinase kinase 15)
- MIF4GD (MIF4G domain containing)
- SPRY2 (sprouty RTK signaling antagonist 2)
- SLC35C1 (solute carrier family 35 member C1)
- LZTS1 (leucine zipper tumor suppressor 1)
- DNTTIP2 (deoxynucleotidyltransferase terminal interacting protein 2)
- CCDC102A (coiled-coil domain containing 102A)
- LOC107985101 (uncharacterized LOC107985101)
- ARAP2 (ArfGAP with RhoGAP domain, ankyrin repeat and PH domain 2)
- MTHFSD (methenyltetrahydrofolate synthetase domain containing)
- GON4L (gon-4 like)
- ANKRD54 (ankyrin repeat domain 54)
- PIGV (phosphatidylinositol glycan anchor biosynthesis class V)
- CDIP1 (cell death inducing p53 target 1)
- RPS28 (ribosomal protein S28)
- ENTPD4 (ectonucleoside triphosphate diphosphohydrolase 4)
- HASPIN (histone H3 associated protein kinase)
- HHLA1 (HHLA1 neighbor of OC90)
- GABARAPL1 (GABA type A receptor associated protein like 1)
- COL12A1 (collagen type XII alpha 1 chain)
- GNAS (GNAS complex locus)
- TICAM2 (TIR domain containing adaptor molecule 2)
- MTCL3 (MTCL family member 3)
- ATP1B3 (ATPase Na+/K+ transporting subunit beta 3)
- RNF150 (ring finger protein 150)
- TRIM21 (tripartite motif containing 21)
- PHC2 (polyhomeotic homolog 2)
- C8orf82 (chromosome 8 open reading frame 82)
- CHM (CHM Rab escort protein)
- PACS1 (phosphofurin acidic cluster sorting protein 1)
- ALKBH8 (alkB homolog 8, tRNA methyltransferase)
- EIF4A2 (eukaryotic translation initiation factor 4A2)
- ZNF106 (zinc finger protein 106)
